Organism: Homo sapiens
Source: Harmonizome dataset LINCS L1000 CMAP CRISPR Knockout Consensus Signatures
Set type: gene perturbation
Association: gene-gene associations by differential expression of gene A following perturbation of gene B
Measurement: gene expression by L1000 assay

Increased expression (250):
LCN2, LTF, DHRS3, CASP10, LPAR6, POLE2, AKAP12, LYZ, STEAP1, LGALS13, ALDH1A3, GAPDH, C7, MAD2L1, ARID4A, HBB, ID4, ADH1B, THBS1, RPA3, PDLIM3, DCK, CFI, FRZB, INSIG1,
RARRES1, MEIS2, HADHA, FZD6, SPON1, SRC, PTPRN2, DLK1, PRKAR2B, TSPAN6, CD48, CASP1, MDK, CAPZA2, NMU, AKR1C3, DCXR, EIF5A, DCN, PTGIS, CCNA2, PLA2G2A, CHRDL1, DLGAP5, SDHAF3,
CSTA, OIP5, SAR1B, LEPR, NIPSNAP2, IDH2, IQGAP2, MDFIC, TMEM100, NPM3, KRCC1, SORBS1, KRT19, PDGFRA, TMSB15A, OLFM4, CSRP3, SERPINA3, COMMD10, RBM3, CLEC2B, CDC42, EFEMP1, ITGB3BP, CDK1,
TMT1A, EVI2A, SEC23A, TMEM14A, SUB1, NAT1, AK4, SPC25, METRN, GASK1B, RCN2, PLEKHF2, TMEM14B, PEG3, NUP37, IL10RB, NUSAP1, GATA6, ABCA8, PID1, TMEM38B, SRGN, S100P, CILP, S100A9,
ITGAE, ELOVL6, TMEM47, CD52, PKP2, NDUFS4, GNAI1, CNN3, TMEM106B, MAT2B, IFT52, SSBP2, MMD, RNASE1, ENC1, CALD1, CHEK2, ADH1C, PEX2, HNMT, GTPBP8, IL1R1, NEK2, CDH3, CCL20,
F2R, DSCC1, CDCA4, APOC1, PLSCR4, H2AC25, PLN, ZNF423, KYAT3, TXNIP, COL1A2, FAM171A1, GINS2, RAD54B, RSL24D1, GAS1, ATF1, DPYD, SELENOF, COPS4, NDC80, GABRP, CCNB2, RMI1, CYP1B1,
PDP1, B3GNT2, CGRRF1, TMEM168, TMED7, DIXDC1, NSL1, POLR2D, TPM4, ECM2, BIRC5, CETN2, CDC42EP4, CTSS, LSM2, ARL3, C1orf174, ANKRD49, VRK1, PRIM1, HIGD1A, ADD3, ANG, RESF1, ARPC5,
SIVA1, TBC1D9, NMT2, PPA2, PRKACB, PRDX2, GGH, TMEM126B, PSRC1, SFRP4, NHERF1, DEFA4, MRPL13, MCUB, ATG5, NQO1, CEL, WFDC2, CDS1, NDUFA5, NUDT21, SPA17, DNTT, CXCL12, CRIP2,
FXYD3, CKS1B, MED28, SNRPG, CKS2, SERPINF1, KCTD12, TMEM165, SAP30, GYPC, THYN1, PPP2R3C, SKIC8, HMMR, STAT3, PPP3CB, MLF1, VTCN1, NR2F1, LYVE1, TSPAN13, DBF4, CNOT8, GEMIN2, ADORA2B,
TMEM106C, RLIG1, EAPP, GATM, ACTL6A, PRKCB, GUCY1B1, CRYZ, PSMB3, COX7A1, FHL1, F2RL1, MGP, TSPAN7, COQ2, LAMA4, ETNK1, LUM, GPR65, PALMD, PXMP2, TGFBR2, ASH2L, SLC30A5, PDE4B

Decreased expression (249):
GNAS, TNFRSF10B, HSPA1A, XPO7, HMOX1, MAP7, AQP3, CDKN1A, SLC20A1, RFTN1, TSPAN4, SPRED2, KRT17, BMP2, RBM34, CXCL13, DNAJB2, TENT5A, PHLDA2, WNK1, GOLGA8A, MVP, SLC39A14, SERPINI1, PKD1P1,
FNDC3B, PRAME, SLC7A5, BASP1, KRT7, TFPI2, WARS1, SLC2A1, SIK1, HSPB8, ZNF512B, MTCL1, NCOR2, PLXND1, CDA, KRT6A, PLK2, RELB, PTK2, DST, MAGEA3, INPPL1, ITGA3, BEX3, ENTPD4,
ECM1, ELF4, CHAC1, CYP27B1, PFKP, TIMM22, TXLNA, HSPA6, PLAAT3, STX16, CST1, NOTCH2NLA, MGLL, DYNLL1, GALNT14, KBTBD11, ZYX, PHIP, TAP1, VEGFA, UBR4, YBX3, MBD1, PODXL, RUNX3,
HSPH1, IGSF3, GADD45A, KRT14, RABEP2, DNAJC2, SPATA20, ABHD4, MKNK2, MAST4, PPME1, ZIC1, AKAP8, LAMC2, ALDH8A1, CTSA, CNOT4, CDIPT, QPCT, GDF15, TUFT1, SEL1L3, L1CAM, SIRPA, SETD5,
COL9A2, RBPJ, DUSP7, KRT16, IGF2R, SPRY4, STC1, ADCY1, NPC1, RHOF, MIR22HG, ZNF185, CD81, COL7A1, LYPD3, WWC3, CXCL9, PLAUR, ACTN4, OXTR, SEC14L1, LIMCH1, TPCN1, FAM50A, NPIPA1,
COL9A3, PLOD3, INHBB, MICAL2, RND3, PLXNA1, FKBP11, CADM1, TNFRSF1A, RET, SNX11, EPHA2, GOLGA8H, CYP24A1, MITF, TPP1, LYST, ITPKB, SAMD4A, BTF3P11, CLTB, ADAM8, CD40, FHIP2B, PKP1,
KPNB1, TGM2, ECPAS, NEAT1, CCND3, KCNJ16, ANKRD11, KDM5A, TRIM29, LOXL2, KCNJ15, SLCO4C1, SYT17, PXN, LPP, CREB5, AP3D1, SPOCK1, MBOAT7, IGF1R, NOP2, TNS3, TRIP6, FAM110B, SQSTM1,
STX4, FOSB, LAMA5, KLF4, ZNF83, DNAJA1, ADAMTS1, TNKS, SLCO3A1, ITSN2, NEBL, MET, ENTPD3, ASS1, AGRN, PPP1R15A, MYH9, CDV3, NUAK1, EPB41L3, BRD4, TNFAIP6, LIPG, SFTPB, RASGRP3,
TNIP1, PLCB4, BMP7, FOSL1, SERPINH1, FOXJ3, BAG3, RBPMS, TBL1X, NETO2, RNF10, FSCN1, TGFBI, RRP12, PIEZO1, SWAP70, GSDME, COPS7A, YBX1, PPP2R2A, CXCL5, GSK3B, MAST2, TRIB1, YTHDF1,
CD55, MINK1, FHL2, PMEPA1, RAPGEF2, TGFA, PABPC4, UBA1, S100A10, PRSS23, PLEKHA5, DDX42, WDR45, EIF1AY, CTPS1, G6PD, STC2, LPCAT1, GRN, NAV2, GRB10, PKM, HAL, TRIM58

Gene list: PRAG1
PEAK1 related, kinase-activating pseudokinase 1 (NCBI Entrez Gene Database, 157285)
Link: https://ncbi.nlm.nih.gov/gene/157285
